Organism: Homo sapiens
Source: Enrichr library L1000 Kinase and GPCR Perturbations
Set type: genes differentially expressed after knockdown, knockout, mutation or overexpression of the named gene
Resource: https://clue.io/

Up-regulated or higher (300):
ACHE ADRA1A ADRA1B AKT2 ALPG ANGPT4 ANKS1B AP5Z1 APOL5 AQP5 ARHGAP26 ASB4 ASCL2 ASCL3 AVPR1A BMP10 BPNT1 BTG4 BTNL2 C10orf95 CACNA1F CACNA1G CATSPERB CBY1 CCDC33
CCDC40 CCZ1 CDADC1 CDK13 CEP164 CEP85 CFAP45 CFAP46 CHAT CHRNA6 CHRND CHRNE CNTN5 COPS7A COQ8B COX10 COX7C CPNE6 CPNE7 CROCCP3 CRYBA1 CRYBA4 CRYBG2 CSN1S1 CTDP1
CYLC1 CYP19A1 CYP2D6 DCAF1 DCAKD DDR1-DT DDX28 DELEC1 DNAAF8 DND1 DNMT3L DRD2 DSTYK DYM EDA EEF1B2 EFR3B EMILIN2 ENTPD7 ERICH1 F2RL2 FAM120C FAM215A FCGR1A FGD1
FGF16 FGF5 FLJ11292 FSHR FZR1 G6PC2 GCK GIPR GJA5 GJA9 GM2A GNAT2 GNRH1 GP5 GPATCH2L GPR31 GRAP GRID2 GSDMB GUCA1A GUCY1A2 GUCY2D H2BC15 HAAO HCN4
HDAC11 HEMK1 HEXA-AS1 HIF3A HOXB8 HPS1 HRH4 HS3ST3B1 HTR1F HUWE1 HYAL4 IFNA10 IFNA2 IFNA5 IL17A IL22 IL23A IQSEC3 IRGC KCNE1 KCNK7 KIF25 KIR2DL1 KLHL29 KRT33A
KRT37 LCAT LMAN1L LOC100288594 LOC729164 LYPLA2P1 LZTS1 MAGEC3 MAGEL2 MASP2 MCHR1 MED24 MED25 MGAT3 MGLL MINK1 MIP MMP24 MOS MPL MTMR3 MTNAP1 MTNR1A MTNR1B MTRF1
MVK MYCT1 MYO7B NEU2 NFATC4 NOP14-AS1 NOX3 NPBWR2 NPRL3 NR0B2 NRG2 NRIP2 OCM2 OMP OR10H2 OR11A1 OR7A17 OR7E19P OSBPL7 PAPOLB PAX7 PCDH11X PCDHA2 PCDHB1 PCDHB17P
PCDHGA11 PCSK5 PDCD1LG2 PDLIM7 PFDN6 PHF2 PHF20L1 PIWIL2 PKD1L1-AS1 PLA2G2F PLA2R1 PLCB2 PLEKHM2 PLXNB2 PMFBP1 PMM2 PMS2P4 POM121L2 POU5F1P4 PPARA PPBPP2 PPIL2 PPP2CB PPY2P PRO2964
PROP1 PSG1 PSG3 PVT1 QTMAN RAB35 RAPGEF1 RARS2 RBMXL2 RGS14 RGS6 RNF126P1 RPL13A RPL22 RPL24 RPL35A RPL6 RPS14 RPS19 RPS3A RRN3P1 RSPH14 RXRB S100G S1PR2
SCAND2P SCIN SCN11A SCN8A SEC14L3 SEC14L4 SEMA7A SENP3 SEPTIN4 SFSWAP SIGLEC7 SLC12A4 SLC15A3 SLC28A2 SLC28A3 SLC35H1 SLC38A7 SLC6A20 SLC7A4 SMAD5-AS1 SMG7-AS1 SOCS1 SP3P SSTR1 ST3GAL2
ST8SIA2 SZT2 TAF6L TAFAZZIN TAS2R14 TAS2R16 TBC1D2B TBX5 TBX6 TCP10L3 TEC THPO TLX1 TMEM115 TMEM120B TMPRSS6 TMSB10 TNFSF18 TNP2 TNPO2 TNXB TOP3B TP53AIP1 TRIM10 TRIM3
TRIOBP TRMT2A TRPC2 TRPM3 TULP3 UBR4 USP2 USP27X UTF1 VAC14 VAMP5 VAV2 WDTC1 WSCD2 XPNPEP3 YWHAH-AS1 ZC3H7B ZIC4 ZNF214 ZNF221 ZNF407 ZNF440 ZNF549 ZPR1P1 ZSWIM1

Down-regulated or lower (300):
ABCB11, ACTG1, ACTL6B, ADAM3A, ADAMTS8, ADCYAP1R1, ADGRF1, AHI1, AKAP1, AKAP5, AKTIP, ALKBH4, ALX3, AMOT, ANKRD26, ANKRD53, ANP32CP, APBB1, ARHGAP28, ASF1A, ASXL1, ATF7, ATXN3L, AVPR2, BAG3,
BCAN, BCAP29, BMP8A, BMP8B, BRAF, BRSK2, BTBD1, BTF3P11, C13ORF41, C1QL1, C3orf36, CABP1, CABP5, CAMK2A, CAST, CAT, CDC40, CDC73, CDIP1, CDKL5, CHD5, CLN6, CLTB, CNGB1, COL4A3,
COL4A4, COPS7B, COPS8, COQ2, CRACDL, CRHR1, CRYBB3, CRYGB, CRYGC, CTAGE11P, CXCR3, DAB1, DCLK2, DDO, DDX27, DGCR5, DISC1, DLD, DLX4, DOK2, EFNA5, EMX1, EXOC6B, EXOSC1, FAM13C,
FAM182B, FANCC, FBXO22, FGF22, FGF23, FLJ21369, FLRT1, FMO6P, FOXI1, FOXL1, FOXN3-AS2, GABRA3, GEMIN2, GFM1, GFRA2, GHSR, GIN1, GML, GNL3LP1, GPATCH4, H1-6, H2AC15, H2BC17, H2BC3, H4C6,
HABP4, HGC6.3, HHIPL2, HLCS, HMGB1, HMHB1, HNF1B, HPCAL4, HRH2, HTR1B, HUNK, IBA57, IL12RB1, IL25, ING1, ITGB1, ITGB3, ITSN1, KALRN, KAZALD1, KCNA2, KCNA6, KCNC4, KCNH1, KCNJ14,
KIAA0408, KIAA0509, KIF5A, KLF15, KLHL35, KPNA5, L2HGDH, LAMB4, LAP3, LETM1, LINC01711, LLPH, LOC100294145, LOC399904, LPAL2, LRP6, MAP1LC3C, MATN3, MBOAT7, MC3R, MED9, MIA2, MILR1, MIR622, MOCS1,
MOGAT2, MRPS2, MSI1, MTMR7, NAAA, NAT10, NEUROD4, NEUROG2, NIN, NKX2-8, NOL10, NPY2R, NR2E3, NR6A1, NRF1, NTN1, NUP54, OR10C1, OR1A1, OR1A2, OR1D2, OR2H1, ORC2, PACC1, PARVA,
PBOV1, PCDHB3, PCLAF, PCMT1, PCNX2, PCSK6, PDCD2, PDE12, PDE1A, PDE3A, PDHX, PDZD7, PEX3, PGRMC1, PHAF1, PKNOX2, PLA2G3, PLAAT2, PLCH1, POFUT1, PPIAL4A, PPP2R5A, PPP2R5E, PRKAA2, PRKAR1B,
PRKN, PRMT2IP, PRO2012, PRORP, PRPF18, PRPF38B, PTGER3, PTPN9, R3HDM1, RAB27A, RABIF, RABL3, RABL6, RAD21L1, RAN, RBM34, RBMY2FP, RGP1, RHO, RIPPLY3, RPE, RPL12, RPL3, RPS6, RRAGB,
RRP1B, SAA3P, SBNO1, SCCPDH, SERBP1, SERGEF, SFMBT1, SFT2D2, SIRPB1, SLC19A4P, SLC22A6, SLC34A1, SLC66A1, SLC8A2, SMAD6, SMC1A, SNAI1, SNRPN, SNX1, SNX3, SPICE1, SRSF4, SSTR5, ST3GAL4, ST7L,
STK3, STS, SYN2, SYN3, TAS2R13, TAS2R7, TBCE, TBR1, TBX1, TEX13B, THNSL1, THRB, TIAL1, TLL1, TLX2, TM7SF3, TMCO1, TMEM151B, TMEM209, TMEM39B, TNNI3K, TPGS2, TRIM23, TRPV5, TSPY1,
TTC9, TTTY2, TUBB7P, TULP1, TYMS, UCN, UCP3, USP25, VEZT, VHL, WNT8B, XYLB, ZC3H15, ZFP64, ZFR2, ZNF134, ZNF236, ZNF3, ZNF442, ZNF484, ZNF613, ZNF639, ZNF692, ZSCAN12, ZXDB

Set: NEK2 knockdown 96h PC3
